Organism: Homo sapiens
Source: Enrichr library Kinase Perturbations from GEO
Set type: genes differentially expressed after knockdown, knockout, mutation or overexpression of the named gene
Resource: http://www.ncbi.nlm.nih.gov/geo/

Up-regulated or higher (300):
NPPC, FBXW9, PLEKHB2, PPP2CA, SHROOM4, RNF41, PRTN3, MUC5AC, ECEL1, CCDC180, WDR48, PHAX, KLK9, PTGDR2, MC4R, ZNF326, TPGS1, GPR153, FRRS1, OR6P1, RANBP9, INTS7, MYL6B, RHCG, GPR158,
SPEG, GOLGB1, ATAD1, CDC40, ANKLE2, ISY1-RAB43, BRAF, PAPOLA, CD300LD, CDK2AP1, USP32, CFAP119, SPATA25, CCDC142, CNOT11, ASCL1, LALBA, TMEM79, PRELID3A, RFX1, CIZ1, SRR, ATP2A3, SOX1, IL4,
ARFGAP3, PAIP1, ECE2, NFU1, PLEKHF2, LIG4, TFB2M, MAG, TPBGL, EXOC3, HCRTR1, TUSC2, SCYL3, NUP133, NKX2-6, PPARD, PI16, CHRD, NACC2, NCAM1, PYY, HOMER3, CADM3, ALDH1A2, ATIC,
OR14J1, DPP10, DCTN4, MORN5, C2CD3, MOK, LCN6, FOXN1, MCUR1, CCDC169-SOHLH2, ENTREP3, TMEM132A, MED25, E2F6, GRHL2, CHMP2B, HACL1, DNAJC9, GLT1D1, NEU1, LY6G5C, ARMCX6, CDKAL1, UBE2V2, SH2D6,
PRR14L, CEBPZ, LMTK2, SMURF2, ZNF700, ORC4, OR9K2, GBX1, OR4E2, SIDT2, GCSH, CNFN, POLL, OR56A4, OR1M1, ZNF3, LY6G5B, RPRD1A, ALX3, SF3B1, SYCN, ANKRD29, CALHM6, NUDT6, EIF3M,
GPR37L1, ARNT, TCL1A, SNX4, RSPH6A, DMBX1, SEMA6C, TOLLIP, ACOT9, H2BC17, RELT, PPP1R16A, SPMIP8, CYP27B1, GUCA1B, NEUROG2, SMC4, WDR25, VSTM2L, PDCL3, ZNF729, NUDT15, CINP, WDR38, METTL18,
GABPB1, RBMS1, WDR20, SST, DPYSL2, OR4D2, GCSAM, VPS4A, TTBK2, DOC2A, TRMT10B, TRIM56, CCDC25, GAL, DXO, GNAS, XKR5, ZSCAN10, ABHD17B, DNAAF2, PRSS50, KLHL25, SEZ6L2, TPD52, STRN,
OMP, FAIM, OR51G2, PLRG1, SDHAF4, GSDMA, ABHD3, GPER1, SLCO2B1, GPR152, PON2, ATP6V1H, PLEKHA4, EDC4, SLC35G6, SERPINA9, SETBP1, ZNG1A, ADAT1, SLC5A10, PRPS1, SLC39A2, LIAT1, MOCS3, CIRSR,
RNF10, RBPJL, MED6, IREB2, CMIP, GRIN2C, NEMP1, ZBTB45, BCHE, DQX1, TAB2, SGCB, CSNK2A1, POLB, PRDM15, SPATA32, GPR173, CEL, TCEA1, TMEM107, GPKOW, IRX6, MOB4, GPATCH2, MRPL19,
SSTR4, MON1B, GTPBP4, SGTA, CAST, SERPINE3, ZBTB6, KCP, HCFC1, PCARE, ARL8A, KRT17, MRPS22, HAPLN3, HAP1, WSCD2, BOD1, ADAMTS14, FSTL5, GALNT7, ABHD5, UTS2R, TSPYL1, TRAF1, TYMS,
HECA, TSC1, GNL2, FLRT2, IFT57, MRPS15, FRMD8, METAP1, CD2AP, DPP7, ZNF14, ATP6V1D, NAGPA, TRAP1, GON4L, OR10AD1, RBBP8NL, ZNF665, TRIM8, ERI2, LRIF1, KNDC1, CCNDBP1, SLC49A4, NAXD,
MTMR9, ADRA2B, CEACAM20, ERAL1, HIRA, RBM26, AP5Z1, FEM1A, GCC2, CANT1, EXOSC1, POLD3, ZZEF1, NAT14, TIMCC, NUP214, PRDM4, TWF1, IRAK4, INPP1, DGKD, CRP, ACSS3, RAPGEF1, ZFTA

Down-regulated or lower (300):
AASDHPPT, ABCB6, ABRAXAS2, ACADS, ACADVL, ACBD6, ACO2, ACTR1A, ADCY6, AFAP1L1, AKT1, ALDH6A1, ALG1, ALG11, AMBP, ANAPC13, ANAPC5, ANKRD40, AP2M1, APEH, APH1A, APOB, ARFGAP2, ARFIP2, ARHGEF1,
ARHGEF17, ARL8B, ARPC5L, ASB13, ATP13A1, ATP5F1A, ATP5MC1, ATP5MC2, AZGP1, BOP1, BSG, BTBD2, C11orf71, C1orf35, C2orf68, CA2, CCDC141, CCDC61, CCL24, CCND2, CDC5L, CDIPT, CDK5, CHCHD1, CHD1L,
CLCN7, CLPTM1, CNOT12, COL18A1, COL1A2, COX14, COX19, COX5A, COX7A2L, COX7B, COX8A, CPPED1, CRYAB, CSK, CSNK1G2, CSNK2B, CUEDC2, CYC1, DCAF11, DDX54, DECR2, DENND6A, DGKZ, DOHH, DPH3,
DVL1, DYNC1LI2, EDNRB, EEF1G, EHD1, EIF2B5, EIF3F, EIF3G, EIF3I, ELL, ENO3, EPC2, ERC1, ERCC3, EXOC8, FADS1, FADS2, FADS6, FAH, FAM171A2, FAM220A, FAU, FBH1, FGFR4, FHL1,
GBA1, GCHFR, GET4, GGNBP2, GLRX5, GPD1, GPS2, GRSF1, GSN, GSS, GSTO1, HAUS1, HDAC3, HGFAC, HLA-E, HMCES, HNRNPAB, HNRNPLL, HSD11B1, IDH3G, IFNAR1, IMPDH2, INPP5A, IPO13, IQSEC1,
ISCA1, ITM2C, ITPA, KARS1, KLHDC10, KLHDC8B, LETMD1, LUC7L2, LZTS2, MAN2A1, MAPK11, MAPK12, MAPRE1, MBD6, MCAT, MDH2, MED12, MEF2A, MFGE8, MFN2, MGRN1, MIB2, MMD, MOB2, MRPL11,
MRPL12, MRPL43, MRPL58, MRPS26, MRPS34, MRTO4, MTCL2, MTFR1, MTMR6, NDUFA11, NDUFA13, NDUFB2, NDUFB7, NDUFB9, NDUFC2, NDUFS2, NDUFV1, NEK9, NFKB2, NICN1, NMB, NR1H3, NRDC, NSMF, NT5C3A,
OAZ2, OPLAH, OR2G6, OSTM1, OXNAD1, PAM16, PAQR4, PCBP2, PCK2, PCNX3, PGAP1, PGK1, PGLS, PHB1, PHB2, PHF5A, PIN4, POMGNT1, PPIL1, PPIL2, PPP1CA, PPP1R14B, PPP1R35, PPP2R2A, PPP2R5B,
PPT2, PRDX5, PRELID3B, PREP, PRKACA, PRXL2A, PSMD3, PSMD8, PSMG3, PTTG1IP, PYCR3, QDPR, RAB11A, RAB5IF, RAPGEF3, RARRES2, RBM27, RCN2, RETREG2, RHOBTB2, RNASE2, RNF181, RPL18A, RPL37A, RPL7,
RPL8, RPLP2, RPRD1B, RPS14, RPS16, RPS18, RPS24, RPS9, RUNX1T1, S100A1, S100A13, SAC3D1, SACM1L, SCYL2, SERINC1, SFT2D2, SIAH2, SLC12A9, SLC19A2, SLC25A39, SLC39A4, SLC50A1, SMDT1, SNRNP70, SNRPB,
SPAG7, SPARCL1, STRIP1, SUPT6H, TBXA2R, TCF21, TCF25, TENM3, TENT4B, THBS2, THRAP3, TIMM50, TMBIM1, TMEM147, TMEM259, TMEM47, TMEM63A, TMEM64, TNPO2, TOMM6, TOR1A, TRAF7, TRMT1, TRMT2B, TSC2,
TSPO, TTC36, TUBG1, UBE3B, UPF1, UQCR10, UQCRHL, USHBP1, USP9X, VDAC1, VDAC2, VDAC3, VPS33A, WAPL, WARS2, WBP2, WDR12, WDR3, WHR1, WIPF1, ZBTB32, ZBTB5, ZNF428, ZNF668, ZSWIM7

Gene set: AKT1_knockout_214_GSE39699
Study: GSE39699
